Organism: Homo sapiens
Source: Harmonizome dataset LINCS L1000 CMAP Signatures of Differentially Expressed Genes for Small Molecules
Set type: small molecule perturbation
Association: gene-small molecule associations by differential expression of gene following small molecule perturbation
Measurement: gene expression by L1000 assay

Increased expression (32):
- SEC14L1 (SEC14 like lipid binding 1)
- KLF6 (KLF transcription factor 6)
- CLU (clusterin)
- RRAS2 (RAS related 2)
- HMGCS1 (3-hydroxy-3-methylglutaryl-CoA synthase 1)
- KRT6A (keratin 6A)
- HSPA1A (heat shock protein family A (Hsp70) member 1A)
- MSMO1 (methylsterol monooxygenase 1)
- JUN (Jun proto-oncogene, AP-1 transcription factor subunit)
- CXCL14 (C-X-C motif chemokine ligand 14)
- 1060P11.3
- CCN1 (cellular communication network factor 1)
- BAG3 (BAG cochaperone 3)
- THBS1 (thrombospondin 1)
- FOSL1 (FOS like 1, AP-1 transcription factor subunit)
- CD24 (CD24 molecule)
- PPARD (peroxisome proliferator activated receptor delta)
- CD36 (CD36 molecule (CD36 blood group))
- LDLR (low density lipoprotein receptor)
- DUSP14 (dual specificity phosphatase 14)
- RRAD (RRAD, Ras related glycolysis inhibitor and calcium channel regulator)
- CYP51A1 (cytochrome P450 family 51 subfamily A member 1)
- TUBB2A (tubulin beta 2A class IIa)
- SLC16A1 (solute carrier family 16 member 1)
- AIM2 (absent in melanoma 2)
- SPRR2B (small proline rich protein 2B)
- CDKN1A (cyclin dependent kinase inhibitor 1A)
- IFI27 (interferon alpha inducible protein 27)
- SFN (stratifin)
- HBEGF (heparin binding EGF like growth factor)
- F2RL1 (F2R like trypsin receptor 1)
- FHL2 (four and a half LIM domains 2)

Decreased expression (20):
- ADD3 (adducin 3)
- C14orf132 (chromosome 14 open reading frame 132)
- CRISP3 (cysteine rich secretory protein 3)
- EMP2 (epithelial membrane protein 2)
- GATA2 (GATA binding protein 2)
- GPX2 (glutathione peroxidase 2)
- HOXA10 (homeobox A10)
- MAOA (monoamine oxidase A)
- MMD (monocyte to macrophage differentiation associated)
- PIK3R1 (phosphoinositide-3-kinase regulatory subunit 1)
- PPARG (peroxisome proliferator activated receptor gamma)
- PRAME (PRAME nuclear receptor transcriptional regulator)
- PTGS2 (prostaglandin-endoperoxide synthase 2)
- RARRES1 (retinoic acid receptor responder 1)
- RGS2 (regulator of G protein signaling 2)
- SRGN (serglycin)
- TCN1 (transcobalamin 1)
- TFPI (tissue factor pathway inhibitor)
- TFPI2 (tissue factor pathway inhibitor 2)
- WNT5A (Wnt family member 5A)

Gene set: BRD-K37865504_-666_HT29_6.0_h_10.0_um
